Organism: Homo sapiens
Source: Enrichr library LINCS L1000 Chem Pert
Set type: genes differentially expressed after treatment with a drug or compound
Resource: https://clue.io/

Up-regulated or higher (59):
BBIP1, ARSD, CXCL11, AMDHD2, TEDC2, GADD45A, FRMPD1, ANKRA2, ALDH9A1, SORBS1, DRD1, DLEC1, TJP1, CD4, XK, CD44, ISOC1, CCNA1, PRCP, P2RY2, CCL4, RADX, CAPRIN1, MELK, APOE,
CXCR5, FERMT2, COPS8, KANSL1L, COCH, CLCN7, MARF1, ANXA11, CHRDL1, FASTKD5, COPS7B, ZCCHC24, CCNA2, TCP11L1, C2orf68, CYP2E1, TAF7L, DSG2, KIAA0319L, CLEC1B, GOLGA1, GRK6, DAG1, C11orf71, ADCK2,
GBE1, BATF, GABRA6, HES1, HSPH1, ARHGAP28, CA12, IGHM, NAXD

Down-regulated or lower (71):
- GAPDH (glyceraldehyde-3-phosphate dehydrogenase)
- PHKB (phosphorylase kinase regulatory subunit beta)
- CYP2A7P1 (cytochrome P450 family 2 subfamily A member 7 pseudogene 1)
- FHL2 (four and a half LIM domains 2)
- AIMP2 (aminoacyl tRNA synthetase complex interacting multifunctional protein 2)
- FXYD6 (FXYD domain containing ion transport regulator 6)
- PCM1 (pericentriolar material 1)
- PPP1R17 (protein phosphatase 1 regulatory subunit 17)
- GHITM (growth hormone inducible transmembrane protein)
- CYTH1 (cytohesin 1)
- CISD1 (CDGSH iron sulfur domain 1)
- STAT5B (signal transducer and activator of transcription 5B)
- H3C8 (H3 clustered histone 8)
- HILPDA (hypoxia inducible lipid droplet associated)
- DMAC2L (distal membrane arm assembly component 2 like)
- HROB (homologous recombination factor with OB-fold)
- DDX3X (DEAD-box helicase 3 X-linked)
- JMJD6 (jumonji domain containing 6, arginine demethylase and lysine hydroxylase)
- SLC35A1 (solute carrier family 35 member A1)
- ERLIN1 (ER lipid raft associated 1)
- ANKRD12 (ankyrin repeat domain 12)
- METRN (meteorin, glial cell differentiation regulator)
- BAHCC1 (BAH domain and coiled-coil containing 1)
- AURKA (aurora kinase A)
- ARID4B (AT-rich interaction domain 4B)
- MNAT1 (MNAT1 component of CDK activating kinase)
- CCNH (cyclin H)
- CLN3 (CLN3 lysosomal/endosomal transmembrane protein, battenin)
- DNASE2 (deoxyribonuclease 2, lysosomal)
- SPTAN1 (spectrin alpha, non-erythrocytic 1)
- ATXN7L1 (ataxin 7 like 1)
- ADM (adrenomedullin)
- FBXO11 (F-box protein 11)
- GABRA4 (gamma-aminobutyric acid type A receptor subunit alpha4)
- ATP2B2 (ATPase plasma membrane Ca2+ transporting 2)
- CCDC121 (coiled-coil domain containing 121)
- PDE4DIP (phosphodiesterase 4D interacting protein)
- AP2S1 (adaptor related protein complex 2 subunit sigma 1)
- CASKIN2 (CASK interacting protein 2)
- UBE2L6 (ubiquitin conjugating enzyme E2 L6)
- FPGT (fucose-1-phosphate guanylyltransferase)
- CROCC (ciliary rootlet coiled-coil, rootletin)
- TSPAN3 (tetraspanin 3)
- CDHR1 (cadherin related family member 1)
- ANK1 (ankyrin 1)
- CCL5 (C-C motif chemokine ligand 5)
- SMNDC1 (survival motor neuron domain containing 1)
- FAM222B (family with sequence similarity 222 member B)
- BIN1 (bridging integrator 1)
- CD81 (CD81 molecule)
- CASP3 (caspase 3)
- EED (embryonic ectoderm development)
- XBP1 (X-box binding protein 1)
- DAXX (death domain associated protein)
- NPRL3 (NPR3 like, GATOR1 complex subunit)
- GLRX (glutaredoxin)
- DCAF8 (DDB1 and CUL4 associated factor 8)
- NCK2 (NCK adaptor protein 2)
- APOBR (apolipoprotein B receptor)
- ARHGAP25 (Rho GTPase activating protein 25)
- CD84 (CD84 molecule)
- CTRB2 (chymotrypsinogen B2)
- GZMK (granzyme K)
- BHLHE40 (basic helix-loop-helix family member e40)
- RAB11FIP2 (RAB11 family interacting protein 2)
- CEP135 (centrosomal protein 135)
- AASDHPPT (aminoadipate-semialdehyde dehydrogenase-phosphopantetheinyl transferase)
- RRN3 (RNA polymerase I transcription factor RRN3)
- ASMTL-AS1 (ASMTL antisense RNA 1)
- NUSAP1 (nucleolar and spindle associated protein 1)
- ABCA5 (ATP binding cassette subfamily A member 5)

Set: CPC019 HCC515 6H-BRD-A94377914-10.0
